Gene list: NTRK1 knockdown 96h PC3
Species: Homo sapiens
Database: Enrichr library L1000 Kinase and GPCR Perturbations
Set type: genes differentially expressed after knockdown, knockout, mutation or overexpression of the named gene
Resource: https://clue.io/

Up-regulated or higher (300):
SPATA31F2P, C16orf95, TAF1, ZNF154, RTL10, CASP10, HECW1, DDX50, RECQL5, KIF25-AS1, RNF17, RGS6, ANGEL1, RPS3A, RAD21L1, MLLT10, UBXN1, CDH12, MYF5, ANKS1B, ZNF132, FUT5, HOXA2, CACNA1S, HTR3B,
KDM5C, SLC25A30, PDX1, ODAD2, DRD2, TGFB3, ACVR2A, GLP1R, OR2J2, PPARA, GRIK4, ARHGAP10, MYOD1, FUT7, HCN4, SNCG, GRIN2B, PCDH1, MSH4, GPR32, SPIN2A, HTR7, NR6A1, PRDM5, PRDM11,
TEX13A, IVD, ADGRD2, IKZF2, HUWE1, NKX6-1, GAB1, KLHDC2, GBX1, GDAP2, LOC145678, ZFP64, PDIA2, GNL3LP1, TAS2R3, PKM, MYBPH, SLC39A2, DLG4, TEC, NOX5, IKZF4, KCNC3, SOS2, CCDC186,
OR2H2, H2AC15, ULBP1, GPR6, KCNQ3, KCNJ5, NOS1, LOC644450, FBXO22, ZSWIM8, EFCAB6, KRT83, USP46, OPRK1, FLJ20712, RPL13A, RAB9BP1, TMPRSS5, EPN3, GYPE, CCNK, HIF1AN, PRKACG, TMEM186, TSPAN15,
FOXN2, SPR, ADAM20, B3GALT1, GHSR, BPNT1, RPL18, MYL10, MVD, ZNF518A, FKBP6, CCT8L2, AGFG2, ETV7, GPR137, GAS8-AS1, CADPS, NEU2, FAM66D, BAIAP2L2, ZXDB, LOC100507284, SCAND2P, MAP4K5, LOC100507009,
GCNT4, SPAG11A, ACKR5, HDAC6, SNPH, MYOG, GUCA1A, LCOR, NDUFAF5, TAS2R10, CACNA1F, TAS2R14, BTRC, KRT38, LATS1, REST, C14ORF56, HEXA-AS1, SLCO5A1, C13ORF41, HCFC1, CCZ1, KIAA0586, ASIP, NGDN,
MIP, OR7E24, SEMG2, FGF23, SLC6A2, H2BC11, CDKL5, NCOA2, RPL7, QTGAL, GNRHR, NUDT7, ATP6V1D, ASCC1, SLC39A9, SIRT3, PMS2P4, GPR12, MYO15A, SLC35H1, TFAP4, RBMXL2, GSTCD, TFDP3, FAM182B,
NPAP1, RAB40A, DDX4, SPACA1, MMP16, CNPY4, NEMF, BRF1, TRPM3, MAML3, NF1, SLC2A4, KSR1, CMKLR1, OR2F2, ZNF324B, PKDREJ, PGK2, PCBP3, TTC38, MFSD6, ARID1A, OR7E19P, XYLB, ADAM5,
CCR8, COX10, MASP1, FOXJ2, CRHR1, OR1D2, BORCS6, LINC02249, KRT85, SLC25A6, CCDC57, USP22, SMG6, H2BC15, DICER1, F11, JAK3, HDAC11, BRAF, TBX4, ZNF692, QSER1, MAGEB4, PRPF18, ZFHX2,
CELF3, TGM4, LY6G6E, RIN1, GORASP1, GH2, GTPBP4, VPS39, RRH, RPL22, ENOX2, DDO, SNRPD1, STAMBPL1, MAP1A, HMHB1, OR1G1, HNF4A, MAP4, TIGD6, PABPC1, PTCD3, EFR3B, ACSBG1, DNAJC4,
CFAP68, HYAL4, RBP3, KIR2DS1, WDR5B, ACVR1B, TBX1, MSL3, SMAGP, TMEM94, GNAO1, TPT1, LRPPRC, ZNF286A, FRMPD4, TP53TG5, TTC22, TSKS, FBXW10B, ATXN3, PIWIL1, SLC4A1AP, VPS33A, CST8, GRTP1,
MAPKAPK5-AS1, KCNH4, FLJ11710, MAP2K5, GFM1, CHRNB3, CSF1, TRGV5, SCAMP5, KIF1C, FSHB, SEMA6B, RAB6A, TCL6, PPFIBP2, ADCK2, INKA2, CYLC1, RAB3IL1, HGC6.3, PAX3, DNAJC28, NEUROD4, ARL2, C22orf31

Down-regulated or lower (300):
SLC49A3, ZNF440, PREX2, LOC100287483, ZFY, PRR3, PCSK5, LOC389906, EMSY, SCRT1, SLC17A2, KCNH6, KCNAB3, GUCY2F, QPCTL, NCR1, S100G, KCNV1, SOX30, PFN1, C1QL1, ZNF442, CCR3, AKAP17A, TEX15,
ZNF81, CD101, ZFR2, NRDE2, MTMR7, MBOAT7, KLHL22, GRM1, MYO16, ST3GAL2, OR7E87P, RNF216, PCNX2, LINC00588, PFKFB4, ITGB1, PPIA, BPESC1, ADGRV1, OR1F2P, DSTYK, MED25, PHACTR4, OR5I1, ETS2,
OR1A2, PDLIM7, DELEC1, FLJ13224, TRPC7, GRM8, OR1A1, PYGO1, PAX4, KRTAP1-3, TAS2R4, NPBWR2, GALR2, KNL1, PRKN, GPR135, EEF2, PTMA, TJAP1, KIR3DX1, ZNF654, SLC4A10, RPS6, FGF21, LEP,
RORB, PDPK1, LILRA1, FOXL1, TNFSF12, NAALADL1, TSSK1B, LGALS13, OR10H3, RBMY2FP, TCP10L3, KIR3DL1, CSNK1E, SNTB2, LOC100131298, C11orf24, SMAD4, PRDM10, PRKAA2, RARS2, DPY19L1, RGS12, MYEF2, CTDNEP1, SLC25A42,
CST5, KRTAP9-9, CRYBA1, FRS3, SNX29P2, SYCE1L, LTC4S, CBL, LOC729799, GLP2R, ACR, PIK3R4, NPHP1, LRAT, CRYBG2, RBM12B-AS1, ZNF549, SMNDC1, SFSWAP, LZTS1, PRO2964, ADRB1, SBF1, GCM2, NDUFA2,
APBA3, ZNF749, TNFSF8, NTN1, BMP8B, USP27X, H4C13, PPIAL4A, TAS2R8, BTBD7, PKD2L2, TRMT9B, PIDD1, ZNF137P, MRPS18C, GPR75, ICAM5, MGC13053, ZNF550, GP5, RAD23B, TRAPPC14, ZC3H7B, PHF20, TRPC3,
NSUN7, AKAP5, ANXA2P1, NCAPH2, CD300C, PITPNM3, POU6F2, GDAP1, TSPY1, ZNF250, ST8SIA2, FLJ21369, HR44, RXFP3, GLRA3, SAFB, APAF1, ARHGEF4, CELA2B, CNTNAP3B, IL17A, BMPR1B, NOL10, BCKDK, TEX41,
PBOV1, KRT33B, KPNA1, GRID2, TXNDC15, BEND5, DLX6, IFNA5, SCIN, ZNF234, PTGDR, CPA1, KRT19, KIAA0509, ZNF257, CTAGE11P, NBR2, LRRC75B, HLA-DRB4, TREML2, MED20, CABP2, TBR1, LOC730227, HS3ST3B1,
KIF24, SIGLEC9, WDR4, ABCD1, OR2B2, ACSM1, DMC1, CELA2A, SH3BP2, IL4, TACR3, NRAP, ULK4, PAPOLG, LRRC40, NPY2R, BTBD18, TRPM1, ZIC4, MTNR1A, CXCR5, AFF1, IL3, BMP15, ZNF674,
ESS2, TAS2R7, MBD1, UBA52, IFNA1, FGF16, MTNR1B, VENTXP1, PDE6C, FANCC, JPH3, ZNF473, ELOA2, EIF1, KRT33A, MIA2, ZNF407, CHRNE, SLC22A1, MUS81, PNLIPRP1, RPL3, LOC100507164, RAD54L, ATXN3L,
CAPN10, EPHA5, SYCP1, RHBDL1, GRM7, IFNA8, KIR3DS1, LOC647070, ZNF34, DEDD, LLPH, SLC22A2, DUSP8, KDSR, CATSPERG, SUZ12P1, KRTAP2-4, CDK5R1, ADRA1D, MTRF1L, CEP162, HRK, H2AP, ADAMTS20, MAP3K3,
COMMD4, CABP1, MEA1, GABRR1, WT1-AS, ERAP1, TRIO, MBD2, STX11, PPP6R2, GNG13, PURG, MAP2K7, PPEF2, ZNF682, ZZEF1, AGBL3, PCDH11Y, CYP2U1, DELE1, CPN2, LOC100131532, PDE12, HTR1D, RBM15B
